Oxfendazole-1500 mg/kg in CMC-Rat-Kidney-1d
Rattus norvegicus, Enrichr library DrugMatrix

Set type: genes differentially expressed in rat or human cells and tissues after a compound
Resource: https://ntp.niehs.nih.gov/drugmatrix/

Up-regulated or higher (304):
Abhd14a Abhd14b Acp2 Acsl3 Acss2 Adi1 Adipor2 Adss2 Agpat1 Agtrap Agxt2 Aifm1 Ak3 Akr7a3 Alad Anapc5 Ankrd13c Ankrd37 Anp32a Araf Arid2 Atg101 Atp1b3 Atp2b1 Atp5f1c
Atp5f1d Atp5mc2 Atp5pb Atp5po Atp6ap2 Atp6v1a Atp6v1c1 Atp6v1c2 Bckdhb Bpnt1 Brd2 Btf3 Bzw1 C17h6orf62-ps1 C1qbp C7h8orf82 Ca2 Canx Capn15 Ccni Cd48 Cdip1 Cdo1 Ces1c Ciapin1
Cisd1 Cisd3 Clp1 Coa5 Col6a3 Copb2 Copz1 Cpne3 Cpq Cpt1a Crb3 Cryz Csad Csrp1 Cstb Ctsc Cuta Cux1-ps1 Cx3cl1 Cyb5a Cycs Cyp1a1 Cyp4a8 D2hgdh Ddx6
Dmgdh Dpp4 Dstn Dusp2 Dusp7 Dync1i2 Echs1 Eef1g Egf Egln1 Ei24 Eif2s1 Eif2s2 Eif3a Eif5 Elovl1 Emc3 Enpep Epcam Ephx2 Eps8 Fah Fbxo9 Fhl1 Fkbp5
Fmnl1 Fmo3 Fst Ftcd Fth1 G3bp2 Gadd45a Gadd45gip1 Gatm Gbe1 Gc Gclc Gclm Gdi2 Ggps1 Glb1 Glul Glyatl2 Gp2 Grn Gsta2 Gstm1 Gsta3 Gstp1 Gucy1b2 Haao
Hacl1 Hadh Herpud1 Hibadh Higd2a Hmgn1 Hnmt Hnrnpa1 Hnrnpk Hpn Hrg Hsd17b1 Hspb6 Hspe1 Iah1 Idh3g Il33 Inmt Isg20l1 Itm2c Itpa Jade1 Jtb Khk Kiaa1191
Klf15 Klf9 Klk1b3 Kmo Kmt2b Lamp2 Laptm4b Larp4b LOC100125365 LOC103690178 LOC120102456 LOC494529 LOC685548 Lrpap1 Lrpprc Ltbp4 Macrod1 Magt1 Mccc1 Mdh2 Me1 Mif Mme Mrfap1 Mrpl15
Mrps12 Mrps7 Mrps9 Mtarc2 Nat8f3 Ndufa3 Ndufb8 Ndufs7 Nedd4 Nit1 Npm1 Nqo1 Nr1d2 Nr2f2 Nudt21 P4hb Palm2akap2 Pbld1 Pck1 Pdia3 Pecr Pgap6 Plau Plekhb2 Ppa1
Ppcs Ppp2ca Ppp2r1b Prlr Prpsap2 Psma1 Psma4 Psmc1 Psmd4 Pts Pyroxd2 Rab11a Rab5a Rack1 Rapgef5 Rbbp7 Rbm25l1 Rbpms2 Rcan2 Ren RGD1561181 RGD1565157 Rhcg Rin2 Rnasek
Rnf181 Rnf5 Rnls Rpl29 Rpl39 Rpp14 Rps11 Rps3a Rpsa RT1-Da Rufy1 S100b Sc5d Scrn2 Sdcbp Sdhd Selenop Sema6d Septin4 Shisa5 Slc22a12 Slc22a19 Slc25a10 Slc25a3 Slc35b3
Slc35b4 Slc3a1 Slc6a13 Slc6a18 Slco1a1 Slco1a8 Snn Sod1 Sod2 Sparc Spats2 Spp1 Sptbn1 Src Stard10 Stard7 Stmp1 Dst Sumo3 Swi5 Sypl1 Tagln Taldo1 Timm8a1 Tle5
Tmbim6 Tmem167b Tmem176a Tmem205 Tmem50b Tmlhe Tmpo Tnc Tpm2 Tpm4 Tprg1l Trnt1 Tspan8 Tubb4b Txn1 Txnip Ube2b Ube2f Ubqln1 Ugdh UGT1A6 Upb1 Usp2 Utp3 Vdac3
Vps25 Wdfy1 Zbtb7a

Down-regulated or lower (296):
Aadat, Abca2, Abcb10, Abcc4, Abhd17c, Acaa2, Acadm, Acox1, Acsl4, Acsm2, Acta2, Acy1, Adora3, Ahcy, Akr1a1, Akr1b1, Akt2, Alb, Ankmy2, Anpep, Anxa1, Apcs, Apoe, Apoo, Arl6ip5,
Arpin, Aspa, Atp1b1, Atp5f1a, Atp5mc1, Atp5mc3, Atp6v0e2, Bcap31, Bkgd, Bmal1, Bola3, Bsg, C13h1orf115, C13h1orf116, C18h18orf32, Calml4, Cbs, Ccng1, Cd74, Cd99l2, Cela1, Cggbp1, Chchd3, Clcc1, Cmbl,
Cnot10, Comt, Cops2, Cops4, Coq8b, Cotl1, Cox10, Cox7a2l, Cox7b, Cryab, Crym, Cs, Ctbp1, Cth, Ctsh, Ctsl, Cubn, Cxcl16, Cxxc5, Cyp2e1, Dars1, Dctpp1, Dcxr, Ddc, Ddr1,
Defb1, Depp1, Dhrs11, Dhtkd1, Dnaaf9, Dnpep, Dpp7, Dram2, Dusp3, Dync1li2, Echdc2, Ehd1, Ehhadh, Eps8l2, Esd, Espn, Ethe1, Faap24, Fam111a, Fam120a, Fat1, Fbln5, Flna, Fmc1, Folr1,
Fuca1, G0s2, G6pc1, Gal, Golga7, Gpha2, Gpx3, Grhpr, Gsap, Gspt1, Gstt3, H1f0, Hao2, Hexa, HIST1H4B, Hmga2, Hmgb1, Hsd11b2, Hspa5, Htra1, Ibsp, Igfbp3, Igfbp5, Igsf11, Inhbe,
Irak2, Irf2bpl, Kank1, Kcna2, Klc1, Krt7, L3hypdh, Lage3, Lamb1, Lamtor1, Ldhb, LOC690109, Lyz2, Maf, Mapk8ip1, Marchf6, Mavs, Mdh1, Mesd, Mgat4b, Mgp, Micos10, Mpc1, Mpdu1, Mrpl28,
Mrpl41, Mrpl53, Msrb1, Mxd4, Myh9, Ndrg1, Ndufb11, Nedd4l, Nedd8, Nek7, Nf1, Nfe2l2, Nid2, Nlgn2, Nme2, Nrep, Oplah, Osgin1, Pabir1, Pacc1, Pah, Papss1, Park7, Pdia4, Pdzk1ip1,
Pfdn1, Pgam1, Pgk1, Phpt1, Pi4ka, Pitpnb, Pklr, Pkp4, Plac8, Plpbp, Pmpca, Pnrc1, Popdc2, Ppfibp1, Ppp1cb, Ppp1r18, Prkra, Prodh2, Prp2, Prph, Psat1, Psmd2, Psph, Ptcd3, PTHR1,
Pttg1ip, Rab11fip5, Rab17, Rab29, Rab5if, Rac1, Ran, Rarres2, Rbis, Rbp1, Rdh16, Reck, Retreg1, Rfx7, Rhoa, Rhoc, Rida, Rnf130, Rnh1, Rpl12, Rpl23, Rpl32, Rpl35a, Rpl6, Rps10,
Rps15, Rps17, Rps19, Rps20, Rps6, Rrp1, Rrp7a, Rtcb, S100a1, Samm50, Scamp2, Scoc, Selenof, Sephs2, Skap2, Slc16a1, Slc19a1, Slc22a1, Slc22a18, Slc31a2, Slc37a4, Slc4a4, Smad5, Snw1, Snx3,
Snx6, Sostdc1, Srsf5, St3gal6, Stmn1, Sub1, Sult1c2a, Tacr1, Tagln2, Tardbp, Tbc1d14, Tbca, Terf2, Tfam, Tgm2, Thnsl2, Timm10, Tln1, Tln2, Tmed2, Tmem14c, Tmem256, Tmem50a, Tnfrsf11b, Tnfsf12,
Tpcn1, Tpt1, Trappc2, Trim35, Tsc22d1, Tspyl4, Tst, Uba2, Umod, Uqcrh, Usp5, Vdac2, Vps29, Washc3, Washc5, Wbp2, Wls, Zfand6, Zfp36l1, Zfx, Znrf1
